Tet1 Genomic Imprinting Erasure GSE49761 1
Mus musculus, Enrichr library RNAseq Automatic GEO Signatures Mouse

Study: GSE49761
Set type: genes differentially expressed between conditions of a GEO RNA-seq study

Up-regulated or higher (250):
Rpsa, Epb41l3, R3hcc1l, Ahcy, En2, Smad6, C1qtnf12, Dock1, Ckap5, Gm13301, S2bpcox16, Fgf17, Gm5305, Ppme1, Pdgfa, Mpst, Arl3, Ets2, Snta1, Trim32, Cavin1, Krt8, Ptgr1, Bcar1, Gm10076,
Cmip, Srp54b, Hand1, Gata4, Ifitm2, Suclg2, Mrpl34, Atp6v1a, Rtcb, Cap1, Capn6, Aldh2, Gm14418, Atp6v1e1, Gm14403, Igf2bp2, Ier5l, Plekhb1, Tmsb15l, G6pdx, Pou3f4, Lig1, Capns1, Tfap2c, Atg7,
Rps7, Sdccag8, AI314180, Gm7729, Map1b, Mrpl48-ps, Rgs4, Cpne3, Gstm6, Dis3l2, Vps53, Trappc9, Zkscan1, Wwtr1, Rec8, Calcoco1, Gm15793, Krt18, Ddb1, Zfp30, Sin3b, Gm18180, Parp1, Kifap3, Snap47,
Sfxn3, Gm10290, Ggh, Fam181b, Krt7, Gm21451, Anxa5, Guca1a, Uba6, Kdm5c, Txlnb, Eno3, Lonp2, Bbs9, Cdkn2d, Ube2e2, Gm7507, Obsl1, Phyh, Mesp1, Chmp2a, Lsm10, Ube3a, Ubtd1, Nsg2,
Dync1i2, Cog7, Sertad1, Efna3, Rps19-ps3, H4c4, Ro60, Plin2, Celf2, Nicol1, S100a11, Apool, Ier2, Fam171b, Pygb, Banp, Hspb1, Trappc12, Etfb, Rassf7, Fbxl15, Zfp605, Pdk2, Cnp, Ass1,
Sox4, Exoc4, Papss1, Dym, Ttc21b, Alad, Gimap5, Lmo1, Pls3, Upf2, Urgcp, Sfn, Twist2, Ipo11, Elp2, Cpsf3, Btrc, Gm6039, Cox7c-ps1, Myrip, Dpm3, Eef2, Aldh1l1, Xkr4, Kdm5b,
Zfp868, HIST1H2AP, Rpl3-ps1, Gatb, Sst, Plin3, Atoh8, Klhl9, Hadh, Tmeff1, Cbln1, Dars1, Hmga1, Osr1, H4c17, Tubb6, Ruvbl2, Rpl18a, Ccdc92, Dpysl2, Cyfip1, Myo1e, Cdc42ep4, Atp6v1g1, Wnt4,
Sox7, 2700049A03Rik, Vcpip1, Gria4, Rock1, Tle5, Baiap2l1, Vat1, Ppp2r1a, Zfat, Eno1, Cep170, Sox9, Lgals1, Trp63, Vdac1, Cdkn1a, Myl2, Sall4, Gucy1a1, Gulp1, Pdha1, Wnt9a, Grb10, Ankrd17,
Niban2, Gm10146, Smarcal1, Arx, Nrk, Rex1bd, Tnnc1, Jun, Vps35l, Gm16867, Dlx3, Rbm15, Gm14421, Gapdh, Fermt2, Asb4, Entpd4, Pkm, Dtx2, Cat, Pak5, Dvl2, Foxo1, Ccdc85b, Ndufb2,
Scaper, Paics, Zkscan4, H2ac13, Gm12643, Decr1, AC149090.1, Dach1, Fxr1, Sox8, Dnajb1, Acaa2, Acsf3, Npepps, Prpf6, Sympk, Mfhas1, Rad50, Vim, Sf3b2, Bcl7b, Wt1, Acot2, Ap3b1, Nap1l3

Down-regulated or lower (250):
Mtfr2, Star, Slc25a37, Rpl27rt, Tor1b, Gm14542, Prr35, Eif2s3y, Enpep, Ddhd2, Slc2a12, RP24-560O24.2, Slc7a6os, Dclre1a, 2410002F23Rik, Avil, Tedc1, Fbxw17, Gm21811, Sbno1, B430203G13Rik, Zc3hav1, Tfpi2, Slc25a28, Gpr173,
Lrrn4cl, Foxm1, Zfp566, Krit1, Gm44521, Slc25a22, Zfp512b, Rccd1, Apobec3, Ptch2, Ptges, BC035947, mt-Nd6, Slc16a11, Tbxa2r, Tpcn2, Dpm1, Clcf1, E2f1, Mettl17, Frrs1, Ap4m1, Ankrd16, Alkbh1, Gcnt7,
Hoxd3, Spx, Zfp760, Tlcd1, Taf1a, Vmn1r58, Gm8520, 2610005L07Rik, Chd9, Akap8, Ramp2, Iho1, Hsd11b2, Herc6, Art3, Cpxm1, Hdhd5, Mapk11, Chrdl2, Scamp5, Ankle1, Ninl, Mroh2a, Npff, Rmp64,
Dhx58, Rabggtb, Tshb, Zfp157, Srgn, Nrip2, Aoc2, Ddx3y, Gm38356, Hipk4, Npepl1, Lpar2, Abcg2, Snhg16, Gm12099, Art5, Zfp709, Cox5b-ps, Coq2, Leng8, Gm7889, Glt1d1, Vsx1, Asb18, Fam76b,
Trim11, Adpgk, Dffb, Ildr1, Vipr2, Agbl3, Gnmt, Dnajc27, Traip, Zbtb42, Nlrc3, Tspan32, Crispld1, Muc6, Gm7340, Zfp408, Zfp932, Amigo3, Zfp983, Gm15446, Plvap, Acr, Gm2897, Bglap3, Foxred1,
Rpap3-ps2, Limch1, Vsig10l, Trim39, Slc2a4rg-ps, Becn1, Degs2, Kcnk6, Gusb, Zfas1, Nktr, Trf, Cd84, Zfp202, Bmp3, Gm6483, Nrg4, Abcc6, Cd40, Rrp1b, Ubl4b, Arglu1, Gm4742, Lat, Col15a1,
Gm13535, Dgke, Trub2, Ces5a, Grhl1, Gm45105, Mpdu1, Pnldc1, Clgn, Tagap1, Fbxl18, Gcfc2, Ccdc137, Cd1d1, Spp1, Hmga1b, Khdc4, Trpa1, Nova1, Myo7a, Arfip2, Gm10654, Myo19, Gm6548, Tmem181b-ps,
Stk11, Gm38392, Mtx3, Secisbp2, Hfm1, Zfp12, Mettl13, Amd2, F2rl3, Bgn, Eif2ak2, Tmem59l, Procr, Pif1, Gm2427, Ermard, Mob3c, Prodh, Ndor1, Dgcr8, Bscl2, Camk2g, Lmo7, Zfp948, Snx11,
Gm21092, Adamts4, Dhrs11, Zfp101, Aplnr, Ackr1, Gm5587, Slc13a4, Hoxb7, Ctsw, Gja4, B3gnt3, Cpsf7, Tssk6, Zgrf1, Serpina1d, Gm7887, Gm42878, Rps2-ps10, Egf, Slc20a1, Clec3b, Cdc14b, Vamp1, Slc23a4,
Insl5, Soat2, Usp54, Trim26, Irf9, Emilin1, Foxh1, Slc9a8, Mphosph9, Nepn, Ttc6, Tex9, Gm10221, Phf12, Alg8, Preb, Mterf3, Cirbp, Gm16503, Tmbim1, Rbm4b, Fastkd2, BC037034, Yipf6, Ing5
